Organism: Homo sapiens
Source: PTMsigDB
Category: sites that change under a drug in P100 assays

Proteins with sites that go up (103):
- ADAR (adenosine deaminase RNA specific): S825 up
- AKIRIN2 (akirin 2): S21 up
- AMOTL2 (angiomotin like 2): S183 up
- ANKRD28 (ankyrin repeat domain 28): S1011 up
- ANKZF1 (ankyrin repeat and zinc finger peptidyl tRNA hydrolase 1): S533 up
- ARHGEF2 (Rho/Rac guanine nucleotide exchange factor 2): S645 up
- ASAP3 (ArfGAP with SH3 domain, ankyrin repeat and PH domain 3): S286 up
- BCLAF1 (BCL2 associated transcription factor 1): S268 up
- CAMKK1 (calcium/calmodulin dependent protein kinase kinase 1): S458 up
- CD2AP (CD2 associated protein): S510 up; S224 up
- CDCA3 (cell division cycle associated 3): S68 up
- CDYL (chromodomain Y like): S149 up
- CEP170B (centrosomal protein 170B): S1114 up
- CHAMP1 (chromosome alignment maintaining phosphoprotein 1): S308 up
- CKAP4 (cytoskeleton associated protein 4): S17 up
- DMXL2 (Dmx like 2): S1857 up
- DNTTIP2 (deoxynucleotidyltransferase terminal interacting protein 2): S381 up
- DOCK9 (dedicator of cytokinesis 9): S21 up
- DSTN (destrin, actin depolymerizing factor): S3 up
- DTNA (dystrobrevin alpha): S662 up
- DYNC1LI1 (dynein cytoplasmic 1 light intermediate chain 1): S487 up
- DYNC1LI2 (dynein cytoplasmic 1 light intermediate chain 2): S383 up
- EBAG9 (estrogen receptor binding site associated antigen 9): S36 up
- EDC3 (enhancer of mRNA decapping 3): S161 up
- EMD (emerin): S171 up
- EPB41L2 (erythrocyte membrane protein band 4.1 like 2): S598 up
- FBL (fibrillarin rRNA 2'-O-methyltransferase): S124 up
- FDX1 (ferredoxin 1): S63 up
- FLNA (filamin A): T2599 up
- FOXN3 (forkhead box N3): S448 up
- FRMD6 (FERM domain containing 6): S542 up
- FTSJ3 (FtsJ RNA 2'-O-methyltransferase 3): S676 up
- GEMIN7 (gem nuclear organelle associated protein 7): T3 up
- GIGYF2 (GRB10 interacting GYF protein 2): S30 up
- GOLGA4 (golgin A4): S71 up
- GON4L (gon-4 like): S346 up
- HJURP (Holliday junction recognition protein): S412 up
- HNRNPM (heterogeneous nuclear ribonucleoprotein M): S618 up
- HP1BP3 (heterochromatin protein 1 binding protein 3): T51 up
- HSPB1 (heat shock protein family B (small) member 1): S15 up
- HUWE1 (HECT, UBA and WWE domain containing E3 ubiquitin protein ligase 1): S1084 up
- ID2 (inhibitor of DNA binding 2): S14 up
- KIF1A (kinesin family member 1A): S1370 up
- KIF23 (kinesin family member 23): T450 up
- KRR1 (KRR1 small subunit processome component): S3 up
- LDB1 (LIM domain binding 1): S302 up
- MAGED2 (MAGE family member D2): S218 up
- MAP1B (microtubule associated protein 1B): S1653 up
- MAP4 (microtubule associated protein 4): S787 up
- MAP7D1 (MAP7 domain containing 1): S399 up
- MARCKSL1 (MARCKS like 1): S36 up
- MLLT1 (MLLT1 super elongation complex subunit): S292 up
- MRE11 (MRE11 double strand break repair nuclease): S649 up; S688 up; S689 up
- MTDH (metadherin): S298 up
- MTFR1 (mitochondrial fission regulator 1): S290 up
- MTMR4 (myotubularin related protein 4): S629 up
- NAP1L1 (nucleosome assembly protein 1 like 1): S69 up
- NCAPH (non-SMC condensin I complex subunit H): S81 up
- NCOR1 (nuclear receptor corepressor 1): S1322 up
- NFRKB (nuclear factor related to kappaB binding protein): S298 up
- NHSL3 (NHS like 3): S959 up
- NIBAN2 (niban apoptosis regulator 2): S665 up; S681 up
- NOC2L (NOC2 like nucleolar associated transcriptional repressor): S56 up
- NOLC1 (nucleolar and coiled-body phosphoprotein 1): S538 up
- PAK2 (p21 (RAC1) activated kinase 2): S2 up
- PCYT1A (phosphate cytidylyltransferase 1A, choline): S315 up
- PIKFYVE (phosphoinositide kinase, FYVE-type zinc finger containing): S299 up
- PPFIBP1 (PPFIB scaffold protein 1): S523 up
- PPIG (peptidylprolyl isomerase G): S687 up
- PPP1R15A (protein phosphatase 1 regulatory subunit 15A): S143 up
- PTGES3 (prostaglandin E synthase 3): S113 up
- Q16637: T69 up
- RAI1 (retinoic acid induced 1): S1164 up
- RALBP1 (ralA binding protein 1): S645 up
- RBL1 (RB transcriptional corepressor like 1): T369 up
- RBM26 (RNA binding motif protein 26): S127 up
- RICTOR (RPTOR independent companion of MTOR complex 2): S21 up
- RPS29 (ribosomal protein S29): S9 up
- RPS6KA4 (ribosomal protein S6 kinase A4): S745 up
- RRP36 (ribosomal RNA processing 36): S73 up
- SAFB2 (scaffold attachment factor B2): S444 up
- SEPTIN9 (septin 9): S85 up
- SF3B2 (splicing factor 3b subunit 2): S309 up
- SLC4A7 (solute carrier family 4 member 7): S233 up
- SMARCA5 (SNF2 related chromatin remodeling ATPase 5): S116 up
- SREK1 (splicing regulatory glutamic acid and lysine rich protein 1): T363 up
- SRF (serum response factor): S224 up
- SRFBP1 (serum response factor binding protein 1): S203 up
- SRGAP2 (SLIT-ROBO Rho GTPase activating protein 2): S916 up
- STK10 (serine/threonine kinase 10): T952 up
- SYNPO (synaptopodin): S525 up
- TBC1D9B (TBC1 domain family member 9B): S463 up
- TOB2 (transducer of ERBB2, 2): S222 up
- TRAFD1 (TRAF-type zinc finger domain containing 1): S327 up
- U2SURP (U2 snRNP associated SURP domain containing): S67 up
- UBAP2 (ubiquitin associated protein 2): S473 up
- VEPH1 (ventricular zone expressed PH domain containing 1): S430 up
- WAC (WW domain containing adaptor with coiled-coil): S64 up
- WRNIP1 (WRN helicase interacting protein 1): S65 up
- ZC2HC1A (zinc finger C2HC-type containing 1A): S292 up
- ZC3H13 (zinc finger CCCH-type containing 13): S1208 up
- ZC3H18 (zinc finger CCCH-type containing 18): S868 up; S487 up
- ZNF24 (zinc finger protein 24): S274 up

Proteins with sites that go down (47):
- ABCF1 (ATP binding cassette subfamily F member 1): S166 down
- ADD3 (adducin 3): S461 down
- AFDN (afadin, adherens junction formation factor): S1107 down
- AGAP1 (ArfGAP with GTPase domain, ankyrin repeat and PH domain 1): S521 down
- ANKS1A (ankyrin repeat and sterile alpha motif domain containing 1A): S647 down
- ATRX (ATRX chromatin remodeler): S316 down; S677 down
- BBX (BBX high mobility group box domain containing): S243 down
- CCDC88A (coiled-coil and HOOK domain protein 88A): S1417 down
- CEP170 (centrosomal protein 170): S838 down; S971 down
- CFL1 (cofilin 1): S3 down
- CFL2 (cofilin 2): S3 down
- CLASP1 (cytoplasmic linker associated protein 1): S1091 down
- DSN1 (DSN1 component of MIS12 kinetochore complex): S58 down
- FOXK1 (forkhead box K1): S101 down
- GSK3A (glycogen synthase kinase 3 alpha): Y279 down
- IRS1 (insulin receptor substrate 1): S1101 down
- LARP1 (La ribonucleoprotein 1, translational regulator): S1056 down
- LARP7 (La ribonucleoprotein 7, transcriptional regulator): S261 down
- LLGL2 (LLGL scribble cell polarity complex component 2): S847 down
- MLF2 (myeloid leukemia factor 2): S238 down
- MSL1 (MSL complex subunit 1): S126 down
- NCAPH2 (non-SMC condensin II complex subunit H2): S284 down
- NPAT (nuclear protein, coactivator of histone transcription): S207 down
- NPHP4 (nephrocystin 4): S142 down
- NUMBL (NUMB like endocytic adaptor protein): S324 down
- OSBPL11 (oxysterol binding protein like 11): S181 down
- PARN (poly(A)-specific ribonuclease): S163 down
- PCYT1B (phosphate cytidylyltransferase 1B, choline): S315 down
- PDLIM1 (PDZ and LIM domain 1): S90 down
- PGRMC1 (progesterone receptor membrane component 1): S181 down
- PI4KB (phosphatidylinositol 4-kinase beta): S294 down
- PKP3 (plakophilin 3): S314 down
- PLIN3 (perilipin 3): S241 down
- PNISR (PNN interacting serine and arginine rich protein): S290 down
- PSIP1 (PC4 and SRSF1 interacting protein 1): S443 down
- PTMA (prothymosin alpha): S2 down
- SRSF11 (serine and arginine rich splicing factor 11): T325 down
- STAU2 (staufen double-stranded RNA binding protein 2): S455 down
- TASOR2 (transcription activation suppressor family member 2): S685 down
- TERF2IP (TERF2 interacting protein): S203 down
- THRAP3 (thyroid hormone receptor associated protein 3): S408 down; T874 down
- TLE1 (TLE family member 1, transcriptional corepressor): S286 down
- TNIP1 (TNFAIP3 interacting protein 1): S442 down
- TRIM29 (tripartite motif containing 29): S152 down
- WAPL (WAPL cohesin release factor): S77 down
- WNK1 (WNK lysine deficient protein kinase 1): S1978 down
- XRCC6 (X-ray repair cross complementing 6): T455 down

Proteins with sites that go both ways (4):
- AHNAK (AHNAK nucleoprotein): S5552 up; S559 up; S5763 down; S115 up
- EEF2 (eukaryotic translation elongation factor 2): T57 up; S502 down
- SRRM1 (serine and arginine repetitive matrix 1): S450 up; S874 down
- SRRM2 (serine/arginine repetitive matrix 2): S2449 up; S1694 down; S876 down; T2599 down

Signature: IMATINIB
